KLHDC8B
Homo sapiens, Harmonizome dataset LINCS L1000 CMAP CRISPR Knockout Consensus Signatures

kelch domain containing 8B. This gene encodes a protein which forms a distinct beta-propeller protein structure of kelch domains allowing for protein-protein interactions. Mutations in this gene have been associated with Hodgkin lymphoma. [provided by RefSeq, Sep 2010] (NCBI Entrez Gene Database, 200942)

Link: https://ncbi.nlm.nih.gov/gene/200942
Set type: gene perturbation
Association: gene-gene associations by differential expression of gene A following perturbation of gene B
Measurement: gene expression by L1000 assay

Increased expression (249):
IFI27, SLPI, ATP6V1D, TIMM22, CHAC1, XIC, RGCC, HSPA1A, GPRC5A, POLDIP2, ABLIM1, EGR1, ALOX5AP, TNFSF10, NEBL, GSTP1, ANXA3, DKK1, GABRP, MYBPC1, CXCL8, KRT14, IFI44L, SCGB2A1, S100P,
CDKN1A, SGK1, TGM2, ISG15, NEDD9, MVP, LTF, LAMP3, NUDT9, SAT1, CX3CR1, AKR1C2, GNAS, IL32, C3, RELB, TNNC1, SERPINB5, CST1, ASS1, ISG20, VEGFA, SLC7A11, INHBB, KRT17,
PMAIP1, PLAAT3, COG7, H2AC6, DAAM1, SLC6A14, NEU1, BAMBI, SLC1A3, PPP1R15A, NNMT, ATF3, UBE2L6, MTUS1, KYNU, BPIFA1, PRSS23, UPK1B, MAP1LC3B, ANXA1, H2BC5, KLK10, SLC2A5, C1orf54, OXTR,
ATF4, GPR137B, TRIM29, MUC5B, GJA1, FXYD3, CCL20, CYP4B1, TPST2, FOXO1, TUBB2A, IFIT1, STC2, MALL, MLPH, ATP6V1F, CYP24A1, TP53I3, KRT7, TTN, CRYAB, HSPH1, CSTB, FABP4, GPR37,
AQP4, IER5, REEP5, CLIC3, RBM34, PPP1R16B, CAPG, CD59, AREG, DNAJB2, PHF11, CHI3L2, LGALS3BP, C14orf132, HSPA2, TIPARP, TNFAIP3, LAMC2, MBD1, EDN1, DNAJB9, ABHD4, HSPA6, SLN, MYOF,
SCEL, SYNGR2, OAS1, NPIPB3, TARBP1, PSMD4, KLRK1, PRAME, CD55, TNIP1, FABP7, ADAMTS5, PRDX1, WDR7, PPA1, GDE1, HBP1, DEPP1, DMAC2L, TNNT1, PLPP2, CXCL13, MAGEA3, ZNF277, OSBPL9,
KCNJ15, VTI1B, S100A9, TAF10, ITGAM, IFI6, PAPSS2, ACOT13, SERPINB2, AKR1C1, RASSF2, HBEGF, PLP1, SLC1A1, SWAP70, APOD, ZMAT3, NFKBIA, MUC5AC, EGR2, STATH, CTSD, SYT17, TUBA4A, SLC2A10,
SMPX, AKAP9, CCL4, USP9X, DDIT3, FSTL3, ARPP19, ATP6V1E1, ARPC2, IL1RN, ATP6V1H, KLF4, OFD1, HSPB1, POPDC3, SELE, PIGP, BBOX1, LAT2, ZFP36, FTH1, SNHG32, CAPN3, OLR1, CNTN1,
FHL2, RND3, GOT1, KRT6A, RPL26, PRKCQ, IFIT3, HSPA5, HMOX1, FXR1, SEC14L1, NCF1C, SSR3, KRT5, AVPI1, MICB, TAGLN2, OXA1L, TACSTD2, SFTPD, RHOF, BUD31, ZIC1, MCM2, SHTN1,
INHBA, MOBP, KRT23, NRBF2, HMGCS2, DNAJA1, MAFF, DMTF1, TNFRSF10B, KLK11, ATP6V0E1, BCL2A1, LCMT1, PLIN3, VAMP8, MSLN, ICAM1, IRF9, ORMDL2, MKNK2, KLHL24, YPEL5, RGS13, TXNL1

Decreased expression (249):
RPS4Y1, SSBP2, RRS1, TXLNA, OLFM4, LYZ, CDCA4, ANPEP, KRT19, ACAT2, PRDX2, DACH1, KANK2, FRZB, AEBP1, PCP4, TPSAB1, SUB1, METRN, ZBTB18, NELL2, GAS1, SLC37A4, RAPSN, ESR1,
PLN, SELENOP, LOXL1, CPVL, IL13RA2, JCHAIN, TMEM158, CPB1, SEC23A, SFRP1, CPE, PDZRN3, HBB, CPA3, CDKN2C, KDM5D, ARHGAP29, CD302, COL14A1, COL6A2, NR2F1, FABP1, PDGFC, DEGS1, PRKACB,
FBLN1, ZNF217, CDH3, REG3A, THAP12, WT1, CXCL14, OLFM1, IGFBP5, NPM3, CDC42EP3, LMNB1, FGFR1, ELN, NUCKS1, NCAM1, TRAF5, UGT2B17, PIK3R1, EIF1AY, MDFIC, PDGFRA, SSX2IP, GREM1, REG1A,
ZSCAN18, ENPP1, TMT1A, IARS2, CASP10, AMD1, COQ8A, DCLK1, MAP7, CDCP1, F13A1, FGFR3, ISYNA1, RARRES1, HEPH, PLXNC1, RASA4, THBS1, PROM1, BICC1, TBX3, FST, SOCS5, INPP5A, RBPMS,
CCND2, SVIL, PRKDC, CALD1, CDC20, NBPF10, PMP22, GNAI1, MAN1A1, MYBL1, BMI1, PTP4A2, HOXC6, CCNF, CBX5, LUC7L3, TACC3, UNG, FUBP1, HMGB1, DCXR, ALDH7A1, RPS6KA5, ENC1, CASP1,
PFKL, TMX4, SLIT2, GNA11, ELK3, SDC2, TMPO, UTP18, DPYSL2, CDKN1B, LTBP2, GATA2, DNMT1, PAN2, TRMT5, FAM13A, SELENBP1, TGFB1I1, PNMA8A, LBR, SLC24A3, PBX1, TOX3, CDC42EP4, LDOC1,
TSPYL5, NID1, PSIP1, HNRNPA3, SMC4, HNRNPM, CHRDL1, ZMIZ1, EPHX2, CBX3, CERK, RNF144A, SMARCA4, FBXO5, PRKCA, USP1, PRKCB, NR1D2, INSIG1, NDC80, RAD23B, TP53, PHTF2, SMCHD1, RPA3,
STC1, NAA40, CARMIL1, NFIB, PAK1, IRX5, MST1, ANGPTL2, SLC6A8, ITGA8, IRAK3, COMP, RSBN1, AXL, LGALS13, MPHOSPH9, C1R, MCOLN1, SKIC8, CDC7, NUDT1, NOTCH2, GSTM3, PRC1, CD320,
HMGN4, PDLIM3, APPL1, CEP57, GLS, RBM3, ZEB1, EDNRA, TFPI2, RACGAP1, UBP1, AKR7A2, KLHL23, TARDBP, NUP43, PID1, HGF, GPA33, SMARCA2, REG1B, MFHAS1, TENT5C, PER3, SKIC3, CLCA1,
PAXIP1, EMILIN1, MMP3, VEZF1, TBC1D9, DDX39A, KLF3-AS1, JAG1, NID2, RNF38, UBR7, SPARC, FOXM1, FCGR2B, ITGA4, AZF1, TSPAN4, MXRA5, CRIP2, KAT2B, RAB20, IMPA2, NUP107, TNFSF13B
